Organism: Mus musculus
Source: Enrichr library Gene Perturbations from GEO
Set type: genes differentially expressed after knockdown, knockout, mutation or overexpression of the named gene
Resource: http://www.ncbi.nlm.nih.gov/geo/

Up-regulated or higher (393):
Gpr132, Tbc1d2b, G6pdx, C78516, Tmcc2, Ly6c1, Gypa, Nedd4, Aqp1, Ifitm3, S100a6, Fcgr4, Prg3, Ckb, Spta1, C77534, Pla2g7, Cd1d1, Ca2, Tent5c, LOC100038947, H2-Q10, F5, Ermap, Apoc2,
Tnfrsf14, Ren1, Mela, Klra2, Ca1, Grn, Ptgr1, Igkv9-120, Aif1, Crisp1, Mir1949, Klrd1, Hnrnpll, Anxa3, Prtn3, Lin7c, Itpripl2, Emilin2, Hsp90b1, Mrc1, Tifab, Trem1, Gm7334, Wfdc17, Evi2a,
Plxnd1, Frmd4b, 2610005L07Rik, Chac1, Hck, Tyrobp, Ifi202b, H2-Ea, Ube2c, Pnpo, Rsad2, Alox5ap, Nebl, Mplkip, BC028789, Zc3h12c, Ptpn14, Tnfsf13, Cd177, Cxcl9, Hacd1, Birc2, Ltk, Ier3, 3110037C07Rik,
Tal1, Clec4d, Zfp979, Kel, Smyd2, GM6453, Treml4, P2ry14, Sapcd1, Asns, Ppfibp2, Aldh1a1, C80889, AI447881, Cd163, H2bc4, Alox5, Lgals3, S100a4, Slc11a1, Ddx3y, Ifitm6, Pou2af2, Hp, Pycr2,
Ear2, Mmp9, Tmem51, Ldlrad3, LOC664787, Ncoa7, Zfp982, Ifi44l, Ctsd, Arl6ip5, Alox15, LOC434348, D930050J11, SIGLEC5, Abca1, Cdr2, Ugt1a10, Hemgn, Glipr2, Klra8, Fmnl2, Cd68, Slc45a3, Ackr2, Clec4n,
Ahsp, Cebpd, Il9r, Camp, 1700023H06Rik, Ctse, Slamf9, Msrb1, Lgals3bp, Entpd1, Clec4a3, Naip2, Dmxl2, Ms4a6d, Chil3, Higd1c, Ms4a3, Tnfrsf1a, Myo1f, Myef2, Oosp1, Ear1, Ear12, Clec7a, Lynx1,
Gfi1b, Fyb1, Igkv6-20, Eif4a1, Ptpn22, Hmbs, Hfe, Rap1gap2, D16Ertd472e, Ltf, Csf1r, Il1r2, Tmem176a, Derl3, Tmem176b, Ccl6, Mir1931, B230214O09Rik, Rgcc, Ctbp2, F13a1, Sash1, Smpdl3a, Mpo, H2-Q5,
AU015603, Nfam1, Hacd4, Hebp1, Lair1, Nxpe2, Fcna, Kcnn4, Asb2, Pdia4, Chi3l1, Adgre1, Klf1, Cxcl2, Ptgs2, Krt80, Pilra, Cfp, Rundc3b, App, Klrk1, Ccr1, Psap, Clec4e, Snca,
Ifitm2, Klra18, Tgm2, Hba-a1, Prkar2b, Gpr34, C1qc, Sirpa, Fpr2, Adgrg5, Mcemp1, Ptpro, Cldn13, Ngp, Id2, Lilrb4a, Elane, Plscr1, S100a9, Hbb-b2, Pglyrp1, Pstpip2, Ces2g, 6820431F20Rik, D1Ertd564e,
Hbb-b1, Tlr13, Cass4, Igsf6, Pilrb1, Itgax, Cln8, Fcgr3, Glrx, G0s2, Isg20, Bpgm, Ctsg, Phf10, Lgals1, Tmem71, Gzma, Adam8, F2r, Trf, Lrg1, Sqor, Pxdc1, Fn1, Xbp1,
Naip5, Lcn2, Egr1, Cap1, Igh-VJ558, Msh5, Itgam, Dynlt2b, Stfa2l1, Tnfaip2, Parp12, Hcar2, Rab32, Selenop, Axl, Slc4a1, Cst3, Fcgr1, Hpgd, Rhag, Clec5a, Nxpe4, Mcub, Plpp5, Gpr35,
Adss1, C1qb, C1qa, Abcb1a, Gm15472, A130040M12Rik, Tnfrsf17, Clec4a2, Trem3, Prg2, Adgre4, Ppbp, Tgfbi, Slc38a5, Oasl2, 6430706D22Rik, Ms4a6c, Scarb1, Actn1, Nkg7, Il1b, Cyp39a1, Epx, Zfp386, Ndel1,
Ly6a, Serpina3g, Apobr, Tlr2, Cd300lb, Trim10, D4Ertd76e, Ccr2, 5830468K08Rik, Slc2a9, Plbd1, Rexo2, Gstm5, Cd9, Ccl5, LOC640746, Erdr1x, Ccl9, Vcam1, Fcer1g, Anxa1, Fpr1, Gda, Prnp, Mefv,
Inpp4b, Slfn4, Sema4a, Fgl2, Ncapg2, Slfn3, Acod1, Emb, Gata1, Atic, Adamdec1, Pim1, Ighv1-72, S100a8, Pygl, Ackr3, Cdc42ep2, Pirb, Csf3r, Spic, Atxn1, Mpeg1, Itm2c, Ly96, Tmco1,
Comt, LOC100503146, Pik3r4, Fndc3b, Ifi44, Nfe2, Zyx, S100a11, D11Ertd80e, Selplg, Mmp8, Ifitm1, Tbc1d8, Trim30d, Alas2, Lyz2, Hdc, Niban1, Slfn1, Mertk, C3, Tlcd2, Ccr3, Ctsb, Rnd3,
Zc3h4, Selenon, Pira1, Pld4, Lst1, Slc40a1, Gsr, Stum, Cd14, Ebi3, Padi4, Creg1, Hmox1, 3930401B19Rik, Tfec, Retnla, Vasp, Isg15

Down-regulated or lower (206):
4633401B06Rik, H2-Q8, Thumpd1, Gm20199, AU021025, Gm15848, A630081D01Rik, Trib2, Ets1, LOC552902, Rsrc1, Fam98b, Alyref2, Scmh1, Neat1, AI450353, Stk38l, C130051F05Rik, AI594671, Map4k2, Pi4kb, Ifi213, Tmem68, D230044B12Rik, 9630019E01Rik,
A130012E19Rik, Cdk5rap1, Carns1, C130068B02Rik, Ankrd50, Spata13, 130004C03, Tcstv6a, D10Ertd709e, 2310050P20Rik, Gbp7, Rasd1, Ssbp2, Cecr2, Gpat3, 5830427D02RIK, 2700079J08Rik, Tlr1, Rsl1, Mreg, Col6a4, Pfn2, C230085N15Rik, Chd9, A930041H05Rik,
Pdzd8, Gm13012, Cib1, Nelfa, Zfp106, 4732468M13Rik, Ythdc2, Golt1b, Slco4a1, Snhg1, Klhl42, Mss51, Basp1, Sinhcaf, H2-L, Aicda, 6330417A16Rik, Jakmip1, Ifi211, Irag2, Mafk, Ppwd1, 2810455D13Rik, Crybg3, Tut4,
Gad1, Zfp960, Tulp4, Gch1, Pip4k2b, Snrnp200, Dusp6, H2-Q6, Per1, D9Wsu74e, Itpr1, Crisp3, Hmga2-ps1, D230019N24Rik, Lsm14b, Parp1, Slf1, Ankrd37, Gfi1, Mndal, 5930433N17Rik, Fam204a, Zbtb11, Gbp8, Gm19816,
A130004G07RIK, A430102J17Rik, Ifi209, Oard1, BC023969, Dmxl1, LOC553089, 9930017N22Rik, Epha2, Ifnar1, Akap12, H2ac19, Dusp4, 4833423F13Rik, Gh, Gprc5b, Mex3d, 8030497I03Rik, Gcsam, Irf2, Zfp619, AI120166, Slc26a11, Gm7536, Arhgap26,
Ighg3, H2-Q7, Camk2d, Rgl1, Ighg1, Slc15a2, Cirbp, Nab2, LOC552908, 2810043O03Rik, Ifi204, Ube2t, 4631423B10Rik, Pde7a, Cnn3, Utp18, Map3k8, Saxo6, Serinc5, Aldh9a1, Chm, Ifi203, Tmod4, Apobec3, C80068,
Xlr3b, C77648, H2-D1, H2-Eb2, BB163080, D3Wsu106e, C130034I24Rik, Endou, Gm8369, Ighg, Sdc4, A630001G21Rik, 2210402A03Rik, Alcam, Rapgef3, D130062J21Rik, St3gal5, A130064L14RIK, Cxcr4, Eif4g3, Trp53bp1, Pianp, Hmbox1, Mgst2, C130015C19,
B430203I24Rik, Mthfs, Adrb2, AL023008, D3Ertd740e, Rgs13, Prr5, Slf2, Actr3b, Plk2, GM2397, Stk25, 5730458M16Rik, 9530006C21Rik, 5930436O19Rik, Cpne4, Zfp871, Cbx7, H2-K1, Afg2b, Plcxd2, Rassf6, Tex30, Cep290, Hycc2,
B930012P20Rik, 5330403D14Rik, H2-Aa, Atad2b, Smad1, AW046287

Gene list: Kcnip3 KO mouse GSE16874 sample 1030
Study: GSE16874
